Organism: Mus musculus
Source: Enrichr library HDSigDB Mouse 2021
Set type: gene signatures collected for Huntington's disease research
Resource: https://www.hdinhd.org/

Genes (59):
- Gpr161 (G protein-coupled receptor 161)
- Cebpg (CCAAT/enhancer binding protein gamma)
- Slc2a2 (solute carrier family 2 (facilitated glucose transporter), member 2)
- Rpl36al (ribosomal protein L36A-like)
- Capza3 (capping actin protein of muscle Z-line subunit alpha 3)
- Cel (carboxyl ester lipase)
- Kiss1 (KiSS-1 metastasis-suppressor)
- Pcdh8 (protocadherin 8)
- Dkkl1 (dickkopf-like 1)
- Sesn2 (sestrin 2)
- Echdc2 (enoyl Coenzyme A hydratase domain containing 2)
- Clic4 (chloride intracellular channel 4)
- Arhgap36 (Rho GTPase activating protein 36)
- Mrpl23 (mitochondrial ribosomal protein L23)
- Trmt10b (tRNA methyltransferase 10B)
- Trim52 (tripartite motif-containing 52)
- Slc7a1 (solute carrier family 7 (cationic amino acid transporter, y+ system), member 1)
- Arhgap19 (Rho GTPase activating protein 19)
- St8sia1 (ST8 alpha-N-acetyl-neuraminide alpha-2,8-sialyltransferase 1)
- Esco2 (establishment of sister chromatid cohesion N-acetyltransferase 2)
- Cndp1 (carnosine dipeptidase 1)
- Chrna1 (cholinergic receptor nicotinic alpha 1 subunit)
- Tulp3 (TUB like protein 3)
- Lmntd2 (lamin tail domain containing 2)
- Thnsl2 (threonine synthase-like 2 (bacterial))
- Chrm4 (cholinergic receptor, muscarinic 4)
- Lrat (lecithin-retinol acyltransferase (phosphatidylcholine-retinol-O-acyltransferase))
- Trib3 (tribbles pseudokinase 3)
- Rpl35a (ribosomal protein L35A)
- Dusp14 (dual specificity phosphatase 14)
- Adgrg4 (adhesion G protein-coupled receptor G4)
- Lrr1 (leucine rich repeat protein 1)
- Arl14ep (ADP-ribosylation factor-like 14 effector protein)
- Xpot (exportin, tRNA (nuclear export receptor for tRNAs))
- Slc7a5 (solute carrier family 7 (cationic amino acid transporter, y+ system), member 5)
- Il22 (interleukin 22)
- Slc1a4 (solute carrier family 1 (glutamate/neutral amino acid transporter), member 4)
- Mslnl (mesothelin-like)
- Plekhf2 (pleckstrin homology and FYVE domain containing 2)
- Cacna1b (calcium channel, voltage-dependent, N type, alpha 1B subunit)
- Il21r (interleukin 21 receptor)
- Lamp5 (lysosomal-associated membrane protein family, member 5)
- Lpar6 (lysophosphatidic acid receptor 6)
- Slitrk4 (SLIT and NTRK-like family, member 4)
- Rab19 (RAB19, member RAS oncogene family)
- Pacsin2 (protein kinase C and casein kinase substrate in neurons 2)
- Trpv6 (transient receptor potential cation channel, subfamily V, member 6)
- Mthfd2 (methylenetetrahydrofolate dehydrogenase (NAD+ dependent), methenyltetrahydrofolate cyclohydrolase)
- Cd5l (CD5 antigen-like)
- C1ql4 (complement component 1, q subcomponent-like 4)
- Omg (oligodendrocyte myelin glycoprotein)
- Disp3 (dispatched RND transporter family member 3)
- Tmprss11e (transmembrane protease, serine 11e)
- Il36b (interleukin 36B)
- Mical1 (microtubule associated monooxygenase, calponin and LIM domain containing 1)
- Smarcb1 (SWI/SNF related BAF chromatin remodeling complex subunit B1)
- Col9a1 (collagen, type IX, alpha 1)
- F7 (coagulation factor VII)
- Ebpl (emopamil binding protein-like)

Gene set: Genes Changed By HSP90 Inhibitor In Quadriceps Of Hsf1 KO Mice GSE95602
Study: GSE95602
